# RAD51AP1

Organism: Homo sapiens
Source: CM4AI KOLF21J CRISPRi Gene Perturbation Atlas, Harmonizome

Up-regulated genes (231):
ACKR1, ACSL3, ACTR2, ADAT2, ADCY4, ADGRE3, ADH1C, AKAP14, AKR7L, AMBP, AMER2, AMHR2, APOBEC1, AQP9, ASB10, ASGR2, ASPG, ATG4B, ATP5IF1, ATP5ME, ATP6V0D2, BMP10, BTBD16, C10orf53, C1orf87,
C5orf46, C8orf89, C9orf50, CALD1, CALML6, CAPZA2, CARD16, CATSPERB, CCDC83, CCL25, CCR9, CD19, CD3D, CD8A, CDC42EP3, CDHR5, CHMP6, CHRNG, CIMIP6, CKM, CLDN9, CNTF, COMMD5, COQ8B, COXFA4,
CPSF3, CRTC3, CSAG1, CT55, DAW1, DCLK1, DCTD, DEFB124, DIPK1C, DNAI2, DTWD2, DTX1, E4F1, EIF5A2, ELSPBP1, EMILIN1, ENTHD1, ERICH4, ERICH6, FAM240A, FAM9B, FCGR1A, FMOD, FPR1, FUBP1,
GAS6, GFI1B, GNAT3, GNG12, GPR183, GPR33, GPR55, GPR85, H2AC6, H4C15, HLA-DMA, HLA-DQA1, HMGN1, HMGN3, HRH4, HS3ST5, HTD2, IL12A, IL1B, IL1RN, IL23R, IYD, KCNH4, KCNH8, KCNJ15,
KCNN4, KCTD10, KCTD14, KIAA2013, KIF3C, KRT222, LDOC1, LGALS12, LHX2, LPAR5, LRRC25, LRRC46, LTA, LTK, LY6G6C, LY6S, LYVE1, MAPK12, MBD3L3, MC4R, MEIG1, MISP, MMP20, MNX1, MTARC2,
MYH15, MYOC, NNMT, NPIPA9, NPIPB8, NR2F2, NXNL1, NXT1, OR14A2, OR1B1, OR2A1, OR52N4, OR6B1, OR7A17, OXCT2, PADI1, PAX3, PBX2, PEAK3, PGC, PLCG1, PLIN1, PLN, PLPP4, PLRG1,
PNLDC1, PNLIPRP3, POLL, POU2AF1, PRAP1, PRR15L, PRSS37, PTTG2, RAB33A, REELD1, RFPL3, RGS22, RHOU, RNF148, ROBO4, RPL22L1, RS1, RSPH10B2, SARS1, SAXO5, SEC61B, SERPINC1, SFTA2, SGCA, SH3GL2,
SHISA8, SIGLEC11, SIGLEC7, SLC10A2, SLC22A25, SLC38A3, SLC52A1, SLC6A4, SMIM35, SMPD1, SMPD3, SOSTDC1, SPATA9, SPI1, SPINK6, SPMIP7, SPMIP9, SRMS, STRC, TBCA, TECTB, TEKT2, TGM4, TGM6, TINAG,
TLR4, TM4SF20, TMEM184A, TMEM184B, TMEM86A, TMPRSS11F, TMSB15C, TPBG, TRAM1L1, TRAPPC2B, TRAT1, TREH, TRIM10, TRIM15, TRIM77, UCP3, UGT3A1, UQCC2, UQCRH, USP26, VCX3B, WARS1, WFDC11, WNT7B, XKR3,
YKT6, ZNF132, ZNF391, ZNF616, ZNF648, ZNF778
